c-Kit-IN-1_H4
Homo sapiens, Harmonizome dataset Tahoe Therapeutics Tahoe 100M Perturbation Atlas

c-Kit-IN-1 perturbation in H4 cell line (Tahoe Therapeutics)

Set type: drug perturbation
Association: gene-drug perturbation associations by differential expression of gene following drug perturbation
Measurement: gene expression by RNA-seq

Increased expression (100):
- GBE1 (1,4-alpha-glucan branching enzyme 1)
- CXCL8 (C-X-C motif chemokine ligand 8)
- KCNMA1 (potassium calcium-activated channel subfamily M alpha 1)
- P4HA1 (prolyl 4-hydroxylase subunit alpha 1)
- NDRG1 (N-myc downstream regulated 1)
- ANK2 (ankyrin 2)
- NAMPT (nicotinamide phosphoribosyltransferase)
- HOOK2 (hook microtubule tethering protein 2)
- HSPA5 (heat shock protein family A (Hsp70) member 5)
- FAM13A (family with sequence similarity 13 member A)
- ASPH (aspartate beta-hydroxylase)
- ZFAND3 (zinc finger AN1-type containing 3)
- MGAT5 (alpha-1,6-mannosylglycoprotein 6-beta-N-acetylglucosaminyltransferase)
- GARS1 (glycyl-tRNA synthetase 1)
- HUWE1 (HECT, UBA and WWE domain containing E3 ubiquitin protein ligase 1)
- PLOD2 (procollagen-lysine,2-oxoglutarate 5-dioxygenase 2)
- CLTC (clathrin heavy chain)
- CREB5 (cAMP responsive element binding protein 5)
- COG5 (component of oligomeric golgi complex 5)
- HSP90AB1 (heat shock protein 90 alpha family class B member 1)
- FAM219A (family with sequence similarity 219 member A)
- FNIP1 (folliculin interacting protein 1)
- NUP58 (nucleoporin 58)
- LDHA (lactate dehydrogenase A)
- SLC2A1 (solute carrier family 2 member 1)
- ATP13A3 (ATPase 13A3)
- HELZ (helicase with zinc finger)
- IGF2BP3 (insulin like growth factor 2 mRNA binding protein 3)
- TRA2A (transformer 2 alpha homolog)
- AGPAT5 (1-acylglycerol-3-phosphate O-acyltransferase 5)
- BACE2 (beta-secretase 2)
- ERO1A (endoplasmic reticulum oxidoreductase 1 alpha)
- UBA6 (ubiquitin like modifier activating enzyme 6)
- SPAG9 (sperm associated antigen 9)
- GOLGA4 (golgin A4)
- NBAS (NBAS subunit of NRZ tethering complex)
- DLG1 (discs large MAGUK scaffold protein 1)
- HSPA9 (heat shock protein family A (Hsp70) member 9)
- DTNA (dystrobrevin alpha)
- DGKD (diacylglycerol kinase delta)
- TXNRD1 (thioredoxin reductase 1)
- SDK1 (sidekick cell adhesion molecule 1)
- YEATS2 (YEATS domain containing 2)
- COL5A1 (collagen type V alpha 1 chain)
- COPA (coat protein complex I subunit alpha)
- CANX (calnexin)
- HNRNPA2B1 (heterogeneous nuclear ribonucleoprotein A2/B1)
- HIVEP2 (HIVEP zinc finger 2)
- ZNF638 (zinc finger protein 638)
- FNDC3B (fibronectin type III domain containing 3B)
- MAP1B (microtubule associated protein 1B)
- RAPGEF6 (Rap guanine nucleotide exchange factor 6)
- PGK1 (phosphoglycerate kinase 1)
- SLC6A6 (solute carrier family 6 member 6)
- SND1 (staphylococcal nuclease and tudor domain containing 1)
- HYCC1 (hyccin PI4KA lipid kinase complex subunit 1)
- GFPT1 (glutamine--fructose-6-phosphate transaminase 1)
- FAT1 (FAT atypical cadherin 1)
- KMT2C (lysine methyltransferase 2C)
- BTAF1 (B-TFIID TATA-box binding protein associated factor 1)
- ZNF841 (zinc finger protein 841)
- LRBA (LPS responsive beige-like anchor protein)
- EIF4G2 (eukaryotic translation initiation factor 4 gamma 2)
- SEC23A (SEC23 homolog A, COPII component)
- ZFC3H1 (zinc finger C3H1-type containing)
- USP34 (ubiquitin specific peptidase 34)
- SLC7A5 (solute carrier family 7 member 5)
- SEL1L (SEL1L adaptor subunit of SYVN1 ubiquitin ligase)
- ELL2 (elongation factor for RNA polymerase II 2)
- SEC24A (SEC24 homolog A, COPII component)
- MAP2K1 (mitogen-activated protein kinase kinase 1)
- PRELID2 (PRELI domain containing 2)
- HSP90B1 (heat shock protein 90 beta family member 1)
- ROBO2 (roundabout guidance receptor 2)
- RBPJ (recombination signal binding protein for immunoglobulin kappa J region)
- WDR45B (WD repeat domain 45B)
- PIAS2 (protein inhibitor of activated STAT 2)
- RAB1A (RAB1A, member RAS oncogene family)
- JARID2 (jumonji and AT-rich interaction domain containing 2)
- CDK13 (cyclin dependent kinase 13)
- SEC31A (SEC31 homolog A, COPII component)
- CLINT1 (clathrin interactor 1)
- PRKCE (protein kinase C epsilon)
- GSK3B (glycogen synthase kinase 3 beta)
- MORF4L2 (mortality factor 4 like 2)
- PHC3 (polyhomeotic homolog 3)
- SRP54 (signal recognition particle 54)
- TMEM39A (transmembrane protein 39A)
- ATP2B1 (ATPase plasma membrane Ca2+ transporting 1)
- SUCO (SUN domain containing ossification factor)
- PSMD14 (proteasome 26S subunit, non-ATPase 14)
- TRIO (trio Rho guanine nucleotide exchange factor)
- PTPRD (protein tyrosine phosphatase receptor type D)
- SMG1 (SMG1 nonsense mediated mRNA decay associated PI3K related kinase)
- RUNX1 (RUNX family transcription factor 1)
- MYH9 (myosin heavy chain 9)
- SNX13 (sorting nexin 13)
- LOC112694756 (uncharaterized LOC112694756)
- PICALM (phosphatidylinositol binding clathrin assembly protein)
- ITPR1 (inositol 1,4,5-trisphosphate receptor type 1)

Decreased expression (100):
- RPS6 (ribosomal protein S6)
- MT2A (metallothionein 2A)
- FTL (ferritin light chain)
- PTMA (prothymosin alpha)
- VIM (vimentin)
- GAPDH (glyceraldehyde-3-phosphate dehydrogenase)
- TPM4 (tropomyosin 4)
- RPS13 (ribosomal protein S13)
- TMSB10 (thymosin beta 10)
- RPS8 (ribosomal protein S8)
- FN1 (fibronectin 1)
- RPL37A (ribosomal protein L37a)
- RPS3 (ribosomal protein S3)
- AHNAK (AHNAK nucleoprotein)
- HLA-B (major histocompatibility complex, class I, B)
- INHBA (inhibin subunit beta A)
- RPLP2 (ribosomal protein lateral stalk subunit P2)
- TPT1 (tumor protein, translationally-controlled 1)
- EGFR (epidermal growth factor receptor)
- RPL31 (ribosomal protein L31)
- RPLP1 (ribosomal protein lateral stalk subunit P1)
- RPL12 (ribosomal protein L12)
- RPS27A (ribosomal protein S27a)
- B2M (beta-2-microglobulin)
- HLA-A (major histocompatibility complex, class I, A)
- RPL23 (ribosomal protein L23)
- RPL35A (ribosomal protein L35a)
- RPL9 (ribosomal protein L9)
- RPL13A (ribosomal protein L13a)
- RPL11 (ribosomal protein L11)
- TGFBI (transforming growth factor beta induced)
- RPL28 (ribosomal protein L28)
- NALF1 (NALCN channel auxiliary factor 1)
- RPS12 (ribosomal protein S12)
- RACK1 (receptor for activated C kinase 1)
- LOX (lysyl oxidase)
- RPS25 (ribosomal protein S25)
- RPS17 (ribosomal protein S17)
- ACTG1 (actin gamma 1)
- RPL19 (ribosomal protein L19)
- TNS3 (tensin 3)
- ANXA2 (annexin A2)
- RPS19 (ribosomal protein S19)
- AKAP12 (A-kinase anchoring protein 12)
- RPL37 (ribosomal protein L37)
- RPL36 (ribosomal protein L36)
- CD44 (CD44 molecule (IN blood group))
- RPS23 (ribosomal protein S23)
- RPS14 (ribosomal protein S14)
- FTH1 (ferritin heavy chain 1)
- SEMA5A (semaphorin 5A)
- RPS5 (ribosomal protein S5)
- RPL38 (ribosomal protein L38)
- RPL27A (ribosomal protein L27a)
- PSD3 (pleckstrin and Sec7 domain containing 3)
- RPL34 (ribosomal protein L34)
- RPS16 (ribosomal protein S16)
- IGFBP3 (insulin like growth factor binding protein 3)
- IQCJ-SCHIP1 (IQCJ-SCHIP1 readthrough)
- RPS11 (ribosomal protein S11)
- PPIB (peptidylprolyl isomerase B)
- RPS27 (ribosomal protein S27)
- CAVIN1 (caveolae associated protein 1)
- HLA-C (major histocompatibility complex, class I, C)
- RPL8 (ribosomal protein L8)
- RPL18 (ribosomal protein L18)
- RPS29 (ribosomal protein S29)
- TIMP3 (TIMP metallopeptidase inhibitor 3)
- RAI14 (retinoic acid induced 14)
- FAM20C (FAM20C golgi associated secretory pathway kinase)
- RPL22L1 (ribosomal protein L22 like 1)
- TIMP1 (TIMP metallopeptidase inhibitor 1)
- IGF2 (insulin like growth factor 2)
- RPS10 (ribosomal protein S10)
- RRBP1 (ribosome binding protein 1)
- RPS2 (ribosomal protein S2)
- ZMYND8 (zinc finger MYND-type containing 8)
- S100A6 (S100 calcium binding protein A6)
- RPL7A (ribosomal protein L7a)
- RPL32 (ribosomal protein L32)
- RPS20 (ribosomal protein S20)
- GLIS3 (GLIS family zinc finger 3)
- RPS21 (ribosomal protein S21)
- SDC4 (syndecan 4)
- SP100 (SP100 nuclear body protein)
- NAV1 (neuron navigator 1)
- PLAUR (plasminogen activator, urokinase receptor)
- YWHAB (tyrosine 3-monooxygenase/tryptophan 5-monooxygenase activation protein beta)
- ZC3HAV1 (zinc finger CCCH-type containing, antiviral 1)
- ITGA2 (integrin subunit alpha 2)
- ADAMTS6 (ADAM metallopeptidase with thrombospondin type 1 motif 6)
- LAMB3 (laminin subunit beta 3)
- SBF2 (SET binding factor 2)
- KMT2A (lysine methyltransferase 2A)
- CD63 (CD63 molecule)
- RPL27 (ribosomal protein L27)
- MYO10 (myosin X)
- LYPD6B (LY6/PLAUR domain containing 6B)
- RPL5 (ribosomal protein L5)
- SMURF2 (SMAD specific E3 ubiquitin protein ligase 2)
